TMEM187
Homo sapiens, Harmonizome dataset CM4AI KOLF21J CRISPRi Gene Perturbation Atlas

transmembrane protein 187. This gene consists of two exons and encodes a multi-pass membrane protein. An alternatively spliced transcript variant encoding the same protein has been found, but its biological validity is not determined. [provided by RefSeq, May 2010] (NCBI Entrez Gene Database, 8269)

Set type: gene perturbation
Association: gene-gene perturbation associations by differential expression of gene A following perturbation of gene B
Measurement: gene expression by RNA-seq

Increased expression (247):
GPAT3, SLC25A31, RPA4, PRB4, CD48, THEMIS, BRDT, IL6, BTNL9, BPIFB1, IGSF22, ATP13A4, ZNF99, TMEM150B, CHRNB3, BRINP3, IL17C, LYNX1, OR10G3, PRSS41, SPINK6, CD96, ANKRD33, STX11, PRDM1,
GSTA1, TTLL13, SAXO5, C17orf113, TMEM151A, SOX14, TINCR, AADACL4, MUC5B, CSTL1, PAX2, CCDC116, CFAP97D2, SMIM31, SLC5A1, FAM180B, SIGLECL1, RXFP2, DUXB, HEATR9, RHEX, ASB12, GPR26, PARP10, NXPH4,
FOXJ1, PNOC, CDK17, PRDM13, MYL4, RTP3, TNS4, LRRC10B, OR9H1, TAL2, CIMAP1B, HCRTR2, RFPL3, SLC5A11, PNMA6F, CIMIP2C, PCDH8, OR1L8, RHCG, OR10AG1, FGFBP1, PGA3, ATP2B3, CLDN22, CDSN,
GBP4, SLC9A3, GDF9, LTB, RAG2, CXCL13, KRT81, PDF, APOBEC3H, TMPRSS4, AVPR1B, SPATA22, ABCA8, SLC45A2, DEFB108B, ZNF98, USH1G, SLC22A14, DNAAF6, ACR, TSSK4, CFHR5, CLEC20A, CBLIF, SLFN14,
FYB1, SCRT1, H2BC1, CXCL14, CXCL11, NR1I3, LDHAL6B, CCDC9B, MAP1LC3C, SIX2, GCM1, LRRC46, LRRC43, CCL27, CCL23, GNA15, CLIC3, DYDC1, HHATL, SCML4, FNDC9, ZNF366, FBXO39, CLCA4, RERGL,
PATE1, CLRN2, PXT1, MC5R, TBC1D21, ANKRD62, HS3ST6, LHFPL5, MKRN3, TBX1, HK3, UTS2B, B4GALNT1, OTOP2, MOS, NYX, LAMB3, ZNF831, SVOP, PRPH, ZNF843, PLET1, CBX8, SEC14L3, KISS1,
THBD, FBXO47, EGR2, C20orf144, SST, FOXS1, GREM1, GAD2, BPIFC, CCDC87, CCDC83, TGM3, PADI1, TPH2, PASD1, C5orf46, FOXG1, HRAS, MMP13, ERAP2, SGCA, CD8A, SLC10A6, SNTN, AHSP,
IL10RA, EPHB3, NR4A3, TECTB, CIB3, PRG2, FAHD2B, FERRY3, BCL11A, HMCN2, ABCA13, SV2C, ADM5, TSPAN9, FAM117B, IRF2BP2, SNAPIN, BAK1, ZNF568, KMT2E, RBM25, C21orf91, ARHGEF33, PDZRN3, LARP4B,
ELF4, ZNF454, PARD6A, SBNO1, SEMA6D, LMO7, AMZ2, MESD, ZNF526, PLA2G6, MRPS24, KIF22, DPY19L3, ACTN1, NAIP, GMCL1, DHX16, SLC27A1, RIMS1, PPP1R3F, SMARCE1, ADGRV1, SLC25A43, PHC2, ARHGAP28,
KLF5, HSF1, RFX7, TSTD1, ARHGAP5, RAB4B, NOL8, PPP1R21, NDUFV2, MTRFR, GRPEL1, MED6, MAP1A, ABCC10, NATD1, CKS2, TPRN, RAB17, PHB1, RNF5, SYK, ANO10

Decreased expression (143):
LRRC75B, ALDH1A2, GABRG1, SLC6A3, ABCC9, NDRG1, CHAD, SPMAP2L, NOTO, IFIT2, RUFY4, LTBP4, IFITM10, TNS2, SNAI2, TPH1, CEP44, TRPV3, MEI1, NINJ1, SGMS2, AIFM3, ZNF469, SLC26A4, GOLGA6L4,
RUNX3, ANO3, SLC22A8, GBX1, MROH5, BCAN, SEL1L2, ZFP1, GPHA2, RAG1, TPTE2, ELOA, SLC7A9, C1QTNF2, GSTT4, GDPD3, IDI2, MAPRE1, SLC22A4, CHRM3, FAM120B, TARS2, HEXIM1, TIPIN, TRABD2B,
ZFP28, BATF2, SHISA7, URI1, JAG2, PLCXD2, PRKD3, TFR2, SYNDIG1L, FBXL3, BLVRA, SEC16A, MARF1, OLFML3, ST3GAL4, POLR2A, ATIC, RLIG1, PTK2, PPP1CA, CNTNAP3B, BLOC1S6, ARSJ, RPL13A, BTBD3,
NCAPH, FGFR3, PANK1, CCNH, CCDC157, VPS4B, EFCAB6, KRAS, ZNF397, SGMS1, RARRES1, FBXO33, JMJD1C, GNG11, ZNF280D, KLHL10, RGS22, HOGA1, MYO9B, HEY2, MED21, HAUS4, TMEM91, DHRS12, CCNC,
GTPBP10, ALS2, H3C1, UNC13D, RNF214, ARSD, ID3, RPL38, COX6B1, TRAPPC9, PIGH, RP1L1, COX17, IDI1, PABPC1, KDELR2, HELB, PLEKHG1, GNAI1, DENND1C, H2AC8, PAPSS2, CPSF3, ACTA1, OVCH1,
KCNH1, CARHSP1, ITPKC, PCP4, GNB4, GLT8D2, KRCC1, FAM53A, PAN3, SNAPC4, TNRC6B, RIPK1, ZNF649, NLRP12, STIM2, ARHGEF40, TSLIG3C, MYCBPAP
